Set: CVB3_3Hour-Infection_None_GSE697
Species: Homo sapiens
Database: Harmonizome dataset GEO Signatures of Differentially Expressed Genes for Viral Infections
Study: GSE697
Link: http://www.ncbi.nlm.nih.gov/geo/query/acc.cgi?acc=GSE697
Set type: virus perturbation
Association: gene-virus associations by differential expression of gene following viral infection
Measurement: gene expression by microarray

Increased expression (300):
KPNB1, MTOR, EIF2S1, H1-0, CDC23, GNA11, CYP1B1, PMAIP1, PLEKHO2, LINC03124, NXF1, RSRC2, AHSA1, PIM1, TTLL4, FKBP6, ZNF451, ARF4, POLR3C, GFPT2, HSD11B2, FBLN1, SLC25A11, RAB9A, MARS1,
PAM, WDR46, PDHX, ISL1, EIF4A1, RNF44, COMT, TGIF1, RASSF1, HOXB6, FUBP1, MAK16, CLK2, SF3B3, CBX6, ZNF7, DESI1, KLF5, LPCAT3, RING1, PCGF1, SUPT4H1, CRLF3, PRIM2, TSSK2,
INTS10, MICB, SEPTIN8, AHCYL2, DUSP11, RBMX, DIPK1A, STAT2, PICALM, TXNIP, SERPINE2, C5orf22, NOP56, CITED2, RAE1, MGA, FKBP15, UBE2L3, DDC, PHF8, GAGE3, DDHD2, EP300, EED, MRPL49,
HERPUD1, SCAF8, MBD2, DMD, ANAPC10, ALKBH1, DDX3X, PSD4, ALDH4A1, OTUD3, TSR1, F3, SLC7A6, ADM, EXOSC7, YTHDC1, RNH1, MAPKAPK5, MAGOH, ZNF165, MAP4, CCNE1, TPD52, MYC, TTI1,
THUMPD1, AGPAT2, TRPM2, TSLIG3A, DNA2, HMGB2, RLIG1, OLR1, MAGEA1, CREM, DRG1, RAD50, ZNF133, NARS1, DUSP6, PTPN1, SNAPC1, UBE2D2, MAST4, VPS13A, CPQ, ZBTB25, DAPK3, MICA, NEAT1,
GYPB, TRIM21, R3HDM2, DYNLT3, CD59, MEIS1, ZNF207, AGA, WAPL, PRKCA, EXOSC10, SAT1, SMNDC1, CRY1, PFDN5, SBF1, GNG5, KAT2A, PLCL2, HNRNPH3, TMED1, GPSM2, SARS1, SHOC2, SLC22A5,
DPM2, PWP2, NPRL2, PIK3C2B, TUBA4A, THOC2, BLOC1S1, MAPRE1, ATXN1, SRP19, PTGER4, FKBP5, FGF2, RSU1, N4BP1, TIMELESS, ZBTB17, RAB11A, PRKAB1, GADD45B, JMJD1C, HSPA4L, TIMP1, PDCD11, CLEC16A,
DPAGT1, INPP5B, CCN1, PRR3, TAF11, HYAL1, IGBP1, RNF41, LUC7L3, PDCD10, DHODH, KPNA3, NOLC1, CR1L, RAC1, TMEM63A, GUSB, BTG3, PDE1B, ANP32B, WBP4, PMPCA, EIF3I, RSL1D1, EIF4E2,
MYO6, STRA13, ADGRE1, PRPF4, EIF4A2, ADIPOR2, TM4SF1, KLF10, AQP5, IER3, E2F3, GNRH2, EPS15, TAOK3, OSR2, TOMM34, CXCL2, XBP1, VEGFD, SMPD1, GNL1, FADS1, RND3, MAPK1IP1L, DAAM2,
KIN, KTN1, ATP5MJ, DHX38, ZFP36L2, ERCC6, NAB1, LSM14A, FCN3, MMP11, NEDD8, SLC39A8, ATP6V0A2, EIF4A3, ZNF20, NINL, SLC16A1, LRP8, SLC35B1, NECAP1, SNX27, DCP2, SSR2, RAD51D, RAD51AP1,
EXOSC2, HBEGF, CAMTA2, PAWR, PRRC2C, CEBPB, DNAJC2, CD101, MTX1, SNHG3, METTL1, REL, TM7SF2, RHOBTB3, GABARAPL1, ANK1, TPT1, DYNC1I2, SETDB1, SFPQ, PFDN1, NUPR1, ENO3, FOXO1, MT2A,
GCH1, PPIG, PA2G4, RBBP4, NRIP1, UBE3C, FNBP4, UPF3A, DST, KHDC4, ATP6V1E1, LUZP1, GLUL, HIRIP3, MAFF, DDX19B, ENOSF1, TSPAN3, AK2, CDS2, SNRK, PCDH7, PNN, BLMH, TTF2

Decreased expression (300):
RRP1B, CLBA1, PGAM1, EIF3A, RPL28, TBL1X, SFN, PSMC3, TUBA1B, YES1, NACA, RIMBP2, RPL27, FAM3C, RPS2, PPP2R5A, SLC25A3, ASCL2, MTHFS, ANP32A, IST1, RPS4X, BACH1, KIF14, COBLL1,
RPS29, UNC13B, SH3BP5, EID1, CDKN2A, HPRT1, SURF1, UBR5, ANKMY2, ACTG1, KIF11, FZD2, LGALS1, PIP4K2B, NDUFA1, CP, RAD21, DIS3, RPL13, SEPTIN2, PSMD10, ZMYM4, TCFL5, NPHS1, TSPO,
SERPINI1, GSE1, RPL8, KDM5B, ZCCHC14, H2AZ2, NDUFB1, ITM2B, CCNB1, ADAR, SQLE, ICAM3, AURKA, EEF1A1, NR2F2, ATIC, RPL31, ATR, USP33, RHOQ, CD83, ABCB8, TMEM158, HSPD1, TK2,
S100A13, NFYA, ENTPD4, NUTF2, KDM3B, RMND5A, MEIS2, PPM1H, MECP2, JRK, SAMM50, GSTT1, PGK1, FAM120A, RPS8, RALGAPB, FTO, YWHAH, PRMT1, BLM, LBR, FLRT2, WNT4, RPS6, MTTP,
MCC, RPL37, RPS10, RPS18, CUL1, TMSB4X, UQCRB, ZNF202, RPL32, NET1, CAPZB, POLA1, HNRNPM, NIPBL, AP2M1, TPX2, ATP5PO, MIPEP, CASP9, SH3GLB1, TOPBP1, RPL27A, DLAT, UQCRFS1, LMAN2,
SNRNP70, RPL30, CTDSP2, CTBP2, ACTR3, PARVA, QPRT, UBA3, TMEM187, ATP5PD, PRSS22, RPS12, PRRC2B, HADH, CASP7, NCR2, GCHFR, NME3, UBE2S, H2BC21, COX7A2, PFDN4, CALB1, RPL37A, PSMD12,
BHLHE40, RPS20, NFIX, C7, RPL4, GIPC1, SENP6, HTATIP2, REEP1, STX2, AKR1A1, MSL1, ZMPSTE24, PUM2, ENO1, TRIOBP, MDH2, CNOT2, STARD7, IARS2, CRIP2, LRRN2, COX7A2L, TRIM37, CYLD,
GLO1, IGF2R, RECQL4, USP13, FXR2, PC, STX12, GRB2, PPARD, LDHB, LDHA, SLC2A2, NDUFS8, ACOT13, ZHX3, REM1, CSTF3, IPO7, ST6GALNAC4, RPL22, RPL41, RPL5, UBE2C, PLP2, NRG2,
RUVBL1, RGS12, PPP2CB, LPL, RAB11FIP3, AFAP1, G3BP2, RPL11, MRPL28, TEF, CTSC, EIF1AX, DLGAP1, CSK, PCSK7, TRIM16, ITGA4, TJP1, WDR45, LTC4S, VIM, AMPD2, IDI1, EXPH5, PTPRK,
CCT4, HSPB2, SUN2, EEF1DP3, RPS17, CHMP2A, FEM1B, LRPPRC, ODC1, POU3F4, SLC5A5, CLIC1, ULK1, PRDX2, IGHD, RPS27, REV3L, KIF2C, FBXW11, FSCN1, PLXDC1, OSBPL1A, AP4M1, NECTIN3, CDKN1C,
ACLY, RYK, BRD3, PDE6A, RPL7, TOP2A, ERF, TEAD3, HOXD1, SRSF9, RWDD3, FAM131A, GAPDH, EMC2, KRT34, RCBTB2, NDUFS6, UCP3, ZNF148, MALT1, NDC80, HACD2, SLN, ATP6AP1, COPS3,
BPHL, IGFBP1, DCTN3, STK17A, LYN, CENPS, IFITM1, SLC35A3, FRMPD4, YWHAB, SOCS1, POLR2L, PCBP4, CGREF1, RPL17, FZD7, PPIA, ARL6IP5, TXNL4A, ATP5MC1, CDV3, MAN2A1, SOD1, RGS20, U2AF1
